Experiment: TFDP2
Organism: Homo sapiens
Source: ChEA3 benchmark signatures
Content: genes that change after knockdown of a transcription factor in a lymphoblastoid line

Genes (600):
TYW2, PLD2, RAB29, RDH11, TSSC4, TAF7, URGCP, HARS2, NCAPG, CLDN14, ATP5PF, RABIF, EID2B, ACAD10, ZNF283, CREG1, FBXO16, FBXO28, CCDC86, FGFR1OP2, RAPGEFL1, CSTF2, UTP14C, TRIM25, WDR76,
COMMD3, TRIM31, DNAJB2, NCF4, DOLPP1, NEDD4, VPS26C, LIMA1, DHX32, GABARAPL2, DCAF10, PARD6A, APPL1, DPY30, RNASE6, GUF1, PIH1D1, RNF214, ERGIC3, ZC3H15, SUMO3, DUT, PREP, SLC31A2, ZNF607,
GNG11, MAPK11, PCDHGB6, ZNF680, HDAC3, SLC30A1, SLCO4A1, RRP7A, CA4, OIP5, NETO2, MUC13, PRR5, VPS11, KRAS, TAOK3, CARF, KHSRP, VNN2, HACD1, PPP1R14A, MAP7D3, FAM216A, CAMKK2, CENPI,
PARP6, COG6, MRPL9, POTEKP, PGM2, JADE2, PARL, PHLDA3, BCAT1, NUFIP2, HVCN1, SLC25A4, LNPK, PYM1, TTC38, PLEK, ALDH9A1, HIBCH, POLR1H, AP1B1, S100A11, ZNF75A, RPS17, PSMG3, SLFN11,
TMEM116, ERRFI1, ANTKMT, CEP78, HTT, SLC10A7, SLC30A9, NR2C2AP, ZFAND6, TMEM168, MRTO4, EPN1, GSDME, AURKA, TRAF6, LSG1, TM2D1, ATP6V1D, HSP90AA1, WTIP, NEMP1, ZNF227, GIN1, SP3, ELP5,
POLR1G, GRAMD2B, DRG2, CD163L1, TOGARAM1, EHMT2, SH2D1A, TRIOBP, FTSJ1, LSM10, LPCAT1, CAPZA2, RFC4, CTTN, BCL3, SRPRA, TFDP2, CALN1, RETREG3, DRC7, NTPCR, NR3C1, TMEM184B, WIPI1, GALK1,
RBM43, TMEM14B, LINC02900, DTYMK, TATDN3, WRNIP1, MAML1, SNORD17, DOLK, BEND4, FAIM, STX1B, RNF40, MRPL40, IFFO2, UBL4A, E2F8, HYAL2, ANAPC11, TYMS, SCARB2, MVK, PDX1, MIR1267, IL18R1,
SGSM3, PRKDC, LY96, AGL, LRRC47, SLC9A9, SFXN4, RAB9A, DSN1, CYB5B, SCAPER, RBM15, FCER2, CD27-AS1, DNAJB9, NPLOC4, H2AZ1, NXF1, WDR75, GPC2, TNFRSF10B, ELAC2, RIN1, DNAJC19, BAG6,
CYTH2, PRC1, PSMC1, NIPA1, SRA1, CBS, ZFAND2A, HSD17B7, SUPT5H, TXNDC9, RNF10, MYB, RASA1, VPS37B, ATP2A2, LPGAT1, MKRN2, SLC38A5, SNX8, TRAFD1, GAR1, PTPN4, XPO5, ZNF512, RTF2,
ATXN1, KDM3A, SMG6, STK35, MPP1, RNF130, BCL9, PRPF38B, ARHGEF7, ZNF839, FAM86DP, MAK16, PAXIP1-AS2, FDX2, CLC, SHMT1, MYPOP, CNKSR3, TMEM263, FHL2, MAB21L3, PTK2, RNF138, FCRLA, UBQLN1,
SPATA7, RPL9, PHF10, TTC19, PDE12, HIF1AN, CCDC186, PIK3CA, KIAA1671, IER5, BSDC1, ETFDH, TIMM21, LCMT1, C6orf136, IRX6, SLC25A10, RACK1, USP6NL, HOXB4, TNPO3, FLII, ZNF266, JMJD8, NEK6,
BAG4, SMARCD2, EIF3J, ARGLU1, PFKL, ACD, SSNA1, TMEM38A, NT5C, HAPSTR1, IQCB1, H2BC12, IFI6, EML4, CYP4V2, SUSD6, DHX34, DENR, SDF2, TUBA1C, RNY5, SH3KBP1, PITPNB, GORAB, MON2,
OSBPL9, NKG7, PTRHD1, STK24, CCNB2, NCBP1, CCNB1, PLD3, CHST14, TOP2B, MTG1, FUT4, EVI5L, TTC14, ADD1, GNG7, BACH1, PDCD4, C21orf91, DCLRE1A, FN3KRP, GPHN, ATP6V0C, TNK2, IKZF2,
CA2, MAD2L1BP, EIF4E3, CEP152, FAM168B, C10orf88, BPNT1, RWDD1, PHKB, UBXN1, GRN, RTF1, IRS2, HLA-DOB, RNASEH2A, IP6K2, L3MBTL2, AIF1L, RPS9, RRP9, GPR146, THRAP3, MICALL1, ECHDC2, NEK7,
PPCS, PRAF2, RPL28, SSRP1, TMEM17, GRB2, SPR, CAND1, TMEM63B, COP1, DUSP12, LEMD2, RBM45, PATE2, SEPTIN8, RASSF1, DNAAF2, CRK, LRRC56, EIF5B, CSTF3, ASB16, CTSZ, CTSC, ABRAXAS2,
HIRIP3, SRRD, LETMD1, SKP2, ATP1A1, SLC39A7, FEZ2, RGS14, OR1L8, ZNF33A, CALU, PKNOX1, RCBTB2, RMND5B, KSR1, WIPF1, PIM1, FAM81A, EPDR1, KATNIP, CIC, FNBP1, ANGPTL6, MADD, ZNF692,
MYO1D, SLC37A1, ARMC1, DNM1L, ZNF653, SEMA7A, ANKRD22, ORAI1, VDR, TMEM69, CHRAC1, AHCYL1, MIR155HG, UST, GOT1, CTSB, ASH2L, LINC00339, FOXJ2, IFTAP, PIK3CG, IL21R, ITGA1, CSK, BUD31,
RNF216, SLC25A28, FBXO42, RARS2, ZBTB33, TP53INP1, SLC35B4, PABPC1, XPNPEP1, PLPP3, PNO1, BAZ1A, GIPC3, C1orf174, POLR3F, GRM8, RRAS, CCND3, ATG7, CACNB4, MOAP1, RPS26, CRYM, FAM117B, C1QBP,
CERK, KLK1, RECQL4, RGS17, RASGRP1, MAPKAPK5-AS1, GSDMD, SIAH1, CBR4, PCNX4, HNRNPM, RPS6KA4, INPP1, SUCLG2, RAB38, THUMPD3, CFAP91, PTTG3P, PPME1, KAT8, MCM7, ZNF700, SPDYE7P, CACNA1E, SENP1,
GUSBP4, GIT1, CBY3, TRAF1, LMTK3, OXSR1, MRPS2, SHQ1, LYSMD1, STAU2-AS1, EEF1AKMT1, RNPEP, C1orf216, AAR2, ZNF707, KCNE5, CLK3, MTFR1L, CUL9, TIGD2, RAD9A, DCTN2, ZBED5, SMAD4, GPR137B,
SHROOM4, RAPGEF2, SLC25A46, RRN3, TMSB10, RXRA, BRD3OS, TOP1, SOX4, DAP, SEC24D, TRIM33, S100A13, HCFC1R1, CYP20A1, TMEM140, SIPA1, RBBP9, RADX, PTBP3, KBTBD7, ARSA, ALG8, CCNDBP1, STYX,
DUSP10, BCCIP, ELOVL6, UBE4A, NAF1, CRLS1, EBLN2, SESN2, MFSD1, C14orf93, ATXN2L, AMMECR1, BCS1L, CPXM1, PARM1, TRAF2, POGLUT1, MRPL45, CENPBD1P, GRAMD1A, VASP, CATSPER2, HELLS, HNRNPUL1, ZCWPW1,
ABCB7, KIAA0586, DELE1, TRIM24, NFYB, MTMR2, SRRT, TMEM120A, TIPIN, DHODH, CHMP5, WDR83, XPC, C18orf54, COX7C, TMEM183A, TEX10, C1orf52, ATF6B, POP5, PVR, DEDD2, GTF2E2, ARF4, METTL25,
CSNK2A2, NCAPD3, SH2D2A, HK2, UQCR10, TCF25, VAMP3, SLC26A6, RARS1, ABHD4, TRMT1L, ZBTB9, NLK, IFNG, MDH2, ACTR6, SHKBP1, N4BP2, HNRNPC, DRAM1, STOM, HDHD3, SNORD6, AATF, ZNF146
